# Vinblastine (sulfate)_SHP-77

Organism: Homo sapiens
Source: Harmonizome dataset Tahoe Therapeutics Tahoe 100M Perturbation Atlas
Set type: drug perturbation
Association: gene-drug perturbation associations by differential expression of gene following drug perturbation
Measurement: gene expression by RNA-seq

Vinblastine (sulfate) perturbation in SHP-77 cell line (Tahoe Therapeutics)

Increased expression (100):
- CREB5 (cAMP responsive element binding protein 5)
- SPTBN1 (spectrin beta, non-erythrocytic 1)
- PDE10A (phosphodiesterase 10A)
- NR3C1 (nuclear receptor subfamily 3 group C member 1)
- DTNA (dystrobrevin alpha)
- MAST4 (microtubule associated serine/threonine kinase family member 4)
- PCSK1 (proprotein convertase subtilisin/kexin type 1)
- TXNRD1 (thioredoxin reductase 1)
- RHOQ (ras homolog family member Q)
- SLC7A2 (solute carrier family 7 member 2)
- ELL2 (elongation factor for RNA polymerase II 2)
- PDE4B (phosphodiesterase 4B)
- SNAP25 (synaptosome associated protein 25)
- MAP7 (microtubule associated protein 7)
- SDK1 (sidekick cell adhesion molecule 1)
- IGF1R (insulin like growth factor 1 receptor)
- SASH1 (SAM and SH3 domain containing 1)
- COL22A1 (collagen type XXII alpha 1 chain)
- PITPNM2 (phosphatidylinositol transfer protein membrane associated 2)
- VGF (VGF nerve growth factor inducible)
- SMOC1 (SPARC related modular calcium binding 1)
- EXT1 (exostosin glycosyltransferase 1)
- EML6 (EMAP like 6)
- AKAP12 (A-kinase anchoring protein 12)
- SLC44A5 (solute carrier family 44 member 5)
- DYNC1H1 (dynein cytoplasmic 1 heavy chain 1)
- GRB10 (growth factor receptor bound protein 10)
- AOPEP (aminopeptidase O (putative))
- PEG10 (paternally expressed 10)
- ERRFI1 (ERBB receptor feedback inhibitor 1)
- PALM2AKAP2 (PALM2 and AKAP2 fusion)
- ABCB1 (ATP binding cassette subfamily B member 1)
- PCM1 (pericentriolar material 1)
- CDC42BPA (CDC42 binding protein kinase alpha)
- PCCA (propionyl-CoA carboxylase subunit alpha)
- PSD3 (pleckstrin and Sec7 domain containing 3)
- CHST11 (carbohydrate sulfotransferase 11)
- MYH9 (myosin heavy chain 9)
- ASPH (aspartate beta-hydroxylase)
- REV3L (REV3 like, DNA directed polymerase zeta catalytic subunit)
- PDE4D (phosphodiesterase 4D)
- MACF1 (microtubule actin crosslinking factor 1)
- NCAM1 (neural cell adhesion molecule 1)
- GOLM1 (golgi membrane protein 1)
- RFX7 (regulatory factor X7)
- KLF7 (KLF transcription factor 7)
- SUMF1 (sulfatase modifying factor 1)
- SOX11 (SRY-box transcription factor 11)
- ZNF407 (zinc finger protein 407)
- STXBP5 (syntaxin binding protein 5)
- SINHCAF (SIN3-HDAC complex associated factor)
- GPCPD1 (glycerophosphocholine phosphodiesterase 1)
- PIAS2 (protein inhibitor of activated STAT 2)
- RUNX1 (RUNX family transcription factor 1)
- HLTF (helicase like transcription factor)
- HNRNPD (heterogeneous nuclear ribonucleoprotein D)
- ARHGAP21 (Rho GTPase activating protein 21)
- MYO1B (myosin IB)
- DST (dystonin)
- NCOR1 (nuclear receptor corepressor 1)
- HSPD1 (heat shock protein family D (Hsp60) member 1)
- GPAT3 (glycerol-3-phosphate acyltransferase 3)
- FMNL2 (formin like 2)
- GRIK1 (glutamate ionotropic receptor kainate type subunit 1)
- PTPN11 (protein tyrosine phosphatase non-receptor type 11)
- TARS1 (threonyl-tRNA synthetase 1)
- ATAD2B (ATPase family AAA domain containing 2B)
- CNBD1 (cyclic nucleotide binding domain containing 1)
- CD55 (CD55 molecule (Cromer blood group))
- ARHGAP5 (Rho GTPase activating protein 5)
- EXOC2 (exocyst complex component 2)
- ARHGAP26 (Rho GTPase activating protein 26)
- BACH2 (BACH transcriptional regulator 2)
- MCM8 (minichromosome maintenance 8 homologous recombination repair factor)
- HIVEP2 (HIVEP zinc finger 2)
- ATP8B1 (ATPase phospholipid transporting 8B1)
- RAPGEF1 (Rap guanine nucleotide exchange factor 1)
- CDH10 (cadherin 10)
- MAP4K4 (mitogen-activated protein kinase kinase kinase kinase 4)
- SCAF11 (SR-related CTD associated factor 11)
- SLK (STE20 like kinase)
- TIMP2 (TIMP metallopeptidase inhibitor 2)
- UBAC2 (UBA domain containing 2)
- FBXL4 (F-box and leucine rich repeat protein 4)
- UBE2QL1 (ubiquitin conjugating enzyme E2 QL1)
- MDN1 (midasin AAA ATPase 1)
- HP1BP3 (heterochromatin protein 1 binding protein 3)
- TCF7L2 (transcription factor 7 like 2)
- TBC1D5 (TBC1 domain family member 5)
- PAICS (phosphoribosylaminoimidazole carboxylase and phosphoribosylaminoimidazolesuccinocarboxamide synthase)
- ATXN10 (ataxin 10)
- RPTOR (regulatory associated protein of MTOR complex 1)
- IMMP2L (inner mitochondrial membrane peptidase subunit 2)
- NIN (ninein)
- DOCK3 (dedicator of cytokinesis 3)
- GAREM1 (GRB2 associated regulator of MAPK1 subtype 1)
- AKT3 (AKT serine/threonine kinase 3)
- LTBP1 (latent transforming growth factor beta binding protein 1)
- METAP2 (methionyl aminopeptidase 2)
- VPS13C (vacuolar protein sorting 13 homolog C)

Decreased expression (100):
PTMA NALF1 ENO1 GPC6 MCL1 RPS3 MT2A RORA RPL37A NDRG1 GAPDH RPS27A ACTG1 HSP90B1 RPS25 RPL26 RPL37 RPL23 MCTP1 CALCA LOC112694756 ADARB2 UBC ZSWIM6 TPT1
IGFBP2 NRG1 SGIP1 RPL31 RIMS2 SNTG1 EEF2 PTCHD4 HSP90AB1 RPS8 IFI6 GPC5 KIF26B KCNB2 TOP2A GBE1 P4HB RPL8 EIF4A1 RPS12 IGFBP5 RPS16 ASH1L KTN1 RPS17
ESRRG HSPA5 HOMER1 RPS21 DENND4A TSHZ2 RPL11 RPS27 CACNA1A COX4I1 RPS5 RPL36 EGR1 KLHL29 RPL30 TMSB10 ARL6IP1 MYCBP2 HSP90AA1 ATP5F1E NKAIN2 UQCRB SMYD3 RPLP1 PDIA6
HNRNPA2B1 NAP1L1 CPE CNTNAP2 CALR RACK1 B2M RPS14 RPS6 CHCHD2 DNAJC3 GNL3L APP KCNMB3 LDHA RPS13 NAV1 RPL28 CSNK1A1 CACNA1D FTL ATP1B1 EEF1G RPL19 LRFN2
